Set: CPC009 MCF7 24H-glycopyrrolate-10.0
Species: Homo sapiens
Database: Enrichr library LINCS L1000 Chem Pert
Set type: genes differentially expressed after treatment with a drug or compound
Resource: https://clue.io/

Up-regulated or higher (78):
KCTD14, NCKAP1, NOX4, KCNN4, AP1S1, PRAF2, LDHC, KDR, POU3F2, ARHGAP19, RASA1, ART3, MRPL15, IPO7, PRPF18, NPM1, NRXN2, SNHG20, FOXM1, INHBE, APOA1, ATP6V1E1, SRCAP, FGA, COCH,
PRR5, HAVCR1, ABCA6, LOC100507619, MEAK7, NFIB, DTNA, EPB41L1, HR44, OPRPN, CAPN3, PPP6R1, MPP3, ADCK2, HIC2, ZXDC, ABHD6, MLNR, MDN1, PLXNB2, CLN8, IMPG1, ZWINT, KIF3B, PLCE1,
PPP2R5B, PIGF, WFDC8, NR4A1, PPFIBP2, IL12A, GM2A, RAD50, AKIRIN2-AS1, ZXDB, CADM4, PRMT2IP, ADARB1, ABCA5, MVB12B, ACTL7A, IGFBP1, SYTL2, ATXN2L, TDRD3, TAF7L, FAH, ARHGEF10, ZWILCH, PATJ,
MBNL1, KIF14, CDH3

Down-regulated or lower (144):
ARHGAP28, PSME3IP1, ELK1, BACE2, TIMM17B, ESYT1, BMP7, BLK, HADHB, CA12, APOC2, EBP, LSR, EPB41L1, KHDC4, BCLAF1, CREB3L1, ANKRD40, ACADL, BMS1, ATP2A3, AKAP8, FASTKD2, GGNBP2, WASHC4,
AGL, SUGCT, DSCR4, MEF2C, FKBP4, LAMA3, CIRBP, PANX1, GNPAT, ASB4, ANXA11, DNAJC2, GZMA, GTF3C2, CASP1, EXTL1, ZNF586, EML3, PIN1, ABCG1, ADM, AMZ2, FLT1, DEDD, PSME2,
CDK2, DDX19A, DNAJC9, DSG2, DOCK6, ATXN7L1, COASY, ATP2C1, AGK, DCPS, LINC01558, FAM163A, RXYLT1, MTDH, EVX1, BSPRY, ACTN2, ADRB2, WDR83OS, PGAP4, EIF3M, COBLL1, PRB1, CD55, AOX1,
DSC2, FOXA2, CACNA1E, ADAMTS9, HGFAC, ASIC2, CREBZF, ATG9A, CNGB3, COL8A1, HLTF, MNAT1, SATB1, CCNT2, CCHCR1, SGF29, FAM215A, FAM13A, GRN, APOC4, MTCL1, HMG20B, CSGALNACT2, CASP2, CASP3,
DNAJC4, RBM15B, RAB3GAP1, CYB561, ETS2, DNAH17, HARS1, SKIC2, LINC00588, DLEC1, CREBBP, CTNNA1, CXCR1, EIF4A1, DMP1, RAD9A, RETREG2, HNRNPH2, TOP2A, HLF, ARRB2, CADM4, OXA1L, ATP2B2, ASGR2,
ALDH4A1, PMM2, TPD52L2, CD207, C2, NUP93, OR10J1, CXCR3, ALOXE3, PGRMC1, PLEKHJ1, GFER, DUSP4, ZNF148, CYP4A11, INPP1, ACAT2, HMGCR, CENPC
